Gene list: CPC006 A375 24H-geldanamycin-10.0
Species: Homo sapiens
Database: Enrichr library LINCS L1000 Chem Pert
Set type: genes differentially expressed after treatment with a drug or compound
Resource: https://clue.io/

Up-regulated or higher (123):
- AAK1 (AP2 associated kinase 1)
- ACBD3 (acyl-CoA binding domain containing 3)
- ACO2 (aconitase 2)
- ADAP1 (ArfGAP with dual PH domains 1)
- AFF1 (ALF transcription elongation factor 1)
- AGER (advanced glycosylation end-product specific receptor)
- ANGPTL8 (angiopoietin like 8)
- APC (APC regulator of Wnt signaling pathway)
- APOBEC3A (apolipoprotein B mRNA editing enzyme catalytic subunit 3A)
- APOE (apolipoprotein E)
- ARGLU1 (arginine and glutamate rich 1)
- ARL4A (ARF like GTPase 4A)
- ARPP19 (cAMP regulated phosphoprotein 19)
- AURKA (aurora kinase A)
- BTF3P11 (basic transcription factor 3 pseudogene 11)
- CA3 (carbonic anhydrase 3)
- CBLB (Cbl proto-oncogene B)
- CBLL1 (Cbl proto-oncogene like 1)
- CCDC177 (coiled-coil domain containing 177)
- CCDC25 (coiled-coil domain containing 25)
- CCKBR (cholecystokinin B receptor)
- CCL25 (C-C motif chemokine ligand 25)
- CCNC (cyclin C)
- CD84 (CD84 molecule)
- CEP135 (centrosomal protein 135)
- CGA (glycoprotein hormones, alpha polypeptide)
- CHML (CHM like Rab escort protein)
- CLK2 (CDC like kinase 2)
- CNTN2 (contactin 2)
- COPS8 (COP9 signalosome subunit 8)
- COX7A2 (cytochrome c oxidase subunit 7A2)
- CRLF1 (cytokine receptor like factor 1)
- CRYZ (crystallin zeta)
- CYP1A2 (cytochrome P450 family 1 subfamily A member 2)
- CYP2E1 (cytochrome P450 family 2 subfamily E member 1)
- DCAF11 (DDB1 and CUL4 associated factor 11)
- DCLK1 (doublecortin like kinase 1)
- DDB2 (damage specific DNA binding protein 2)
- DEFB126 (defensin beta 126)
- DGCR6L (DiGeorge syndrome critical region gene 6 like)
- DICER1 (dicer 1, ribonuclease III)
- DKC1 (dyskerin pseudouridine synthase 1)
- DTL (denticleless E3 ubiquitin protein ligase adapter)
- DTNA (dystrobrevin alpha)
- DVL1 (dishevelled segment polarity protein 1)
- EHD2 (EH domain containing 2)
- EI24 (EI24 autophagy associated transmembrane protein)
- ELAVL2 (ELAV like RNA binding protein 2)
- ELK1 (ETS transcription factor ELK1)
- ELOVL6 (ELOVL fatty acid elongase 6)
- ENC1 (ectodermal-neural cortex 1)
- EPS15 (epidermal growth factor receptor pathway substrate 15)
- ERAP1 (endoplasmic reticulum aminopeptidase 1)
- ETV2 (ETS variant transcription factor 2)
- EXD3 (exonuclease 3'-5' domain containing 3)
- EZH1 (enhancer of zeste 1 polycomb repressive complex 2 subunit)
- FAH (fumarylacetoacetate hydrolase)
- FAM163A (family with sequence similarity 163 member A)
- FBLN1 (fibulin 1)
- FBXO24 (F-box protein 24)
- FBXO9 (F-box protein 9)
- FOXL1 (forkhead box L1)
- GFPT1 (glutamine--fructose-6-phosphate transaminase 1)
- GGCX (gamma-glutamyl carboxylase)
- GMFB (glia maturation factor beta)
- GNL3L (G protein nucleolar 3 like)
- GPHN (gephyrin)
- GREM1 (gremlin 1, DAN family BMP antagonist)
- GREM2 (gremlin 2, DAN family BMP antagonist)
- HAVCR1 (hepatitis A virus cellular receptor 1)
- HIGD1B (HIG1 hypoxia inducible domain family member 1B)
- HIGD2A (HIG1 hypoxia inducible domain family member 2A)
- HLA-F-AS1 (HLA-F antisense RNA 1)
- HMGXB4 (HMG-box containing 4)
- HSP90B1 (heat shock protein 90 beta family member 1)
- HSPA1L (heat shock protein family A (Hsp70) member 1 like)
- HTR2C (5-hydroxytryptamine receptor 2C)
- HTR3A (5-hydroxytryptamine receptor 3A)
- HUS1 (HUS1 checkpoint clamp component)
- IFNGR1 (interferon gamma receptor 1)
- IFT81 (intraflagellar transport 81)
- IGF1R (insulin like growth factor 1 receptor)
- IGHM (immunoglobulin heavy constant mu)
- IGSF3 (immunoglobulin superfamily member 3)
- IL16 (interleukin 16)
- IMPDH1 (inosine monophosphate dehydrogenase 1)
- INPP5B (inositol polyphosphate-5-phosphatase B)
- KCND2 (potassium voltage-gated channel subfamily D member 2)
- LIG3 (DNA ligase 3)
- MAPRE3 (microtubule associated protein RP/EB family member 3)
- MARS1 (methionyl-tRNA synthetase 1)
- MCOLN1 (mucolipin TRP cation channel 1)
- MOCS2 (molybdenum cofactor synthesis 2)
- MPC2 (mitochondrial pyruvate carrier 2)
- NAV2 (neuron navigator 2)
- NFIB (nuclear factor I B)
- NPM1 (nucleophosmin 1)
- NPM3 (nucleophosmin/nucleoplasmin 3)
- NR1H2 (nuclear receptor subfamily 1 group H member 2)
- NRG1 (neuregulin 1)
- NSUN5 (NOP2/Sun RNA methyltransferase 5)
- NSUN5P1 (NSUN5 pseudogene 1)
- P4HA2 (prolyl 4-hydroxylase subunit alpha 2)
- PAGR1 (PAXIP1 associated glutamate rich protein 1)
- PKP3 (plakophilin 3)
- PPIA (peptidylprolyl isomerase A)
- PPP4C (protein phosphatase 4 catalytic subunit)
- PRPF40A (pre-mRNA processing factor 40A)
- PSME3IP1 (proteasome activator subunit 3 interacting protein 1)
- PYY (peptide YY)
- RFC5 (replication factor C subunit 5)
- RTN3 (reticulon 3)
- SHB (SH2 domain containing adaptor protein B)
- SPAG7 (sperm associated antigen 7)
- STXBP1 (syntaxin binding protein 1)
- SUGCT (succinyl-CoA:glutarate-CoA transferase)
- TFAP2C (transcription factor AP-2 gamma)
- TIMP3 (TIMP metallopeptidase inhibitor 3)
- TP53BP1 (tumor protein p53 binding protein 1)
- TRAPPC3 (trafficking protein particle complex subunit 3)
- WASHC3 (WASH complex subunit 3)
- WDTC1 (WD and tetratricopeptide repeats 1)
- ZKSCAN4 (zinc finger with KRAB and SCAN domains 4)

Down-regulated or lower (305):
CADM4 TERF1 ASTN1 FXYD3 FRMPD4 GFER COL10A1 PTPN1 LINC01565 DYRK1B LAMA3 BACH1 GPX7 PLEKHH3 GABPB1 KCNN2 ANKRD27 AMD1 HIF1AN H3C11 CNPY2 ARHGAP25 DNAJC1 ITIH3 CHAT
AMFR ADAM12 NTRK2 ANK2 EZH2 NPRL2 OXCT1 ATXN7L1 IGFBP6 ITGB3 BET1 FAM149A GPLD1 PRDM2 DPAGT1 CDV3 ABCA6 CDC16 IL27RA APAF1 EED DICER1 TFDP1 ATP2C1 ZNF443
ARAP3 ALOX12B ASXL1 FZD1 FOLH1 H2AZ2 ADAM23 YJU2 GTF2A1 H2BC9 CD320 GPR25 CNOT4 AKAP6 CTTN FAM50A APP ANO10 CA14 FRAT2 TRAM2 ETAA1 ALX3 ATP5MC2 IKBKE
GYG2 EPHA2 GMPR2 RAB11FIP2 GNAS EHMT1 TWF2 KIF14 ALOX12 STAT5B ADRB3 FBXW4P1 SACK1E AP4S1 DBN1 ASNS SATB1 DDR1 ARHGDIB CLIC4 RPL23AP7 ACTB RAB31 C2 HDAC6
ADGRE3 NENF BOP1 FOXO3 MACROH2A1 FN1 POU4F2 ACTG1 BHLHE40 GJB5 EGFR GAS7 MSH6 PTK2 EPM2AIP1 NDUFS3 PTPRC PSME2 ANKLE2 ABHD2 CYP3A7 AMH AMACR ZC2HC1C CHRNG
AOX1 ADAMTS7 GIP ENDOU FMO2 GH1 ATP6V1D CLDN9 COL5A1 HTR5A ARF1 PTMA IL1B HOXC4 CCL5 GUCY1A2 KIAA0753 FERMT2 ADAR GPATCH1 EPHA3 NALF2 MTERF3 BRCA2 CROCCP3
ASPH HLA-DMA GUCA2B GARNL3 CDKN2D DDX18 FXYD5 RUVBL1 GK ASAP3 CPNE6 NPRL3 CYP3A43 GNPDA1 EIF2B3 ACYP2 ASB1 ACSBG1 CA4 PPP1R7 DLX4 COL4A6 CHN2 FGF18 FAM153A
GCAT PSMG1 ARHGAP26 BCAT1 ERI2 TIMM17B GATA3 ARMCX5 C12orf43 IL6 H2AC8 DNAJC9 ARHGEF40 ARMC8 ELMO1 PUF60 KHDC4 HCN2 EFHD2 ALAD GTF3C2 PLS1 BBS4 GRN SH3BP5
BCR BTC PTPN21 CARD10 BCLAF1 ARNT AP1S2 FOXG1 UBOX5 BICD2 NALF1 DDX31 HES1 CREB1 PLXNB2 DCUN1D4 EPHA7 ANO2 DLEC1 DOCK5 ATP8B4 CILP ATG12 CYP2D6 ABLIM1
AMDHD2 DAXX F11R GABRG2 CHMP6 IFNA14 GABRR2 ADAM5 MYL9 GNA11 CDK2 DUSP3 DLD GRM5 CD86 CDK17 AICDA CDC40 ARIH2 AP1M2 CCR9 ELF5 ATP6AP2 AP1S1 ARHGAP22
ARL1 CTSE CAD ANXA5 GPRASP3 FAM149B1 MBTPS1 WASF3 CDC14B CENPA CCDC144A AQP1 CENPS CALU BFSP2 AMBRA1 APPBP2 GABRA5 POU4F3 ASB8 CACNB1 ARSB IL4R DEGS1 RRP8
GULP1 CAPN10 GFI1B CDH18 PEBP1 ATP5MJ FUBP1 CAPG NNT ITPR1 ERAP1 GMIP KLF9 ARSL CES3 FRAT1 CDKL5 PRUNE1 HOXB8 EIF4EBP1 BBX HFE AKT1 COL18A1 EPN1
CHMP1B DSCC1 ESRRA JMJD6 CARMIL1
